Bupropion-895 mg/kg in Water-Rat-Liver-1d
Rattus norvegicus, Enrichr library DrugMatrix

Set type: genes differentially expressed in rat or human cells and tissues after a compound
Resource: https://ntp.niehs.nih.gov/drugmatrix/

Up-regulated or higher (301):
Itih4, C3, Fam111a, Nqo1, Psmc2, Rps15, Ube2v2, Txn1, Bsg, Uggt1, Eif4a1, Tram1, Pdia4, Jagn1, Cebpd, Copz1, Kdelr2, S100a9, Yipf5, Dynll1, Bet1, Atp6v1h, Stt3b, Ntmt1, Rsl1d1,
Zeb1, Sub1, C9, Dpagt1, Col18a1, Yrdc, C4bpb, C1qb, Nherf1, Herpud1, Cstb, Snx5, Rbp1, Atp6ap2, Sod2, Tmem50a, Araf, Tmem214, Fndc3b, Apcs, Ap3m1, Srm, Hsd17b6, Tyrobp, Sec22b,
Akr1a1, Rnd2, Ssr3, Gda, Dnajc3, Pck1, Uso1, Tcp1, Nme2, Timm8a1, Hprt1, Cp, Pdia3, Calm2, Smad5, Fcna, Rpl23, Msmo1, Rpl6, Dcn, Pla1a, Pcolce, Rab6a, Psmb3, Armcx3,
Fmo5, Sec11a, Plpp5, Serpina11, Srp68, Serpina3n, Plac8, Tmed9, Slc16a1, Tat, Serpina10, Cdh17, Sertad1, Tgm2, Jtb, Tmem97, Polr2i, Nptxr, Rps6, Lman1, Rps19, Nsun2, Rpl39, RGD1561181, C1qbp,
Erp29, Rack1, C1h11orf98, Gnpnat1, Orm1, Npc2, Smim14, Acadvl, Smpd1, Cnp, Pfdn5, Nomo1, Irak1, Sdf2l1, Sec11c, Jak3, Col4a1, Cisd1, Eef1b2, Guk1, Slc38a2, Cycs, Pitpnb, Tmed10, Trappc2l,
Sert1, Tmem176a, Dnajb9, Tacr1, Ubl4a, Cmpk1, Rraga, Rexo2, Mrps7, Urah, Tceal9, Gtf2b, Ibsp, Babam2, Amacr, Gc, Map2k5, Ube2l6, Copa, Kdelr1, Emc3, C1qc, Ltap1, Ndufa5, Tmem248,
Rps11, Hspe1, Churc1, Rbis, Gsap, Dph3, Sec63, Ube2b, Clpp, Fkbp11, Tmem256, Psmb10, Lsm8, Eif2s2, Cox7b, Rps20, Derl1, Ostf1, Rab17, Prdx4, Lgals3, Ebp, Cpt1a, Prps1, Serpind1,
Tnfrsf9, Cdv3l1, Exosc4, Isyna1, Psma6, Sec23b, Tprg1l, Sar1b, Grpel1, Sumo3, Rcl1, C4bpa, Slpi, Itpa, Manf, Amigo3, Ip6k1, Nedd8, Ssr2, Tmed7, Lamp1, Ssr1, Clu, Mbd3, Hspa13,
Stat3, Dnpep, Slc22a7, A2m, Gabarap, Urod, Ndufb8, Ap2m1, Cope, S100a4, Selenow, Trir, Ccl6, Slc38a3, Rps10, Rps17, Nrbp2, Swi5, Rpl12, C1h11orf58, Eif2s1, Gmfg, Canx, Cpb2, Ccdc47,
Ube2g2, Slc25a10, F5, Creld2, Rpl10a, Hadhb, Cpn1, Btg2, Cxcl1, Psmd2, Prkar2a, Sc5d, Ctss, Zfp260, Vdac2, Unc50, Msrb1, Fgb, Lbp, Cd63, Apoa1, Arl2bp, F10, Hspa5, Rab11a,
Ctsl, Rps3a, Tmed2, Cks1b, Hrg, Stap2, Plrg1, Fth1, Bola1, Mrpl28, Ola1, Mogs, Acad8, C18h18orf32, Gmppa, Nek6, Scarb1, Usp3, Apoa5, Serpina3m, Stx5, Serp1, Tm4sf4, P4hb, Smim7,
Ufsp2, Lmbrd1, Cfi, Cd302, Arf4, Dnajc15, Serping1, Retreg1, Enc1, Fam98a, Lcn2, Spcs3, Sparc, Phb2, Cisd3, Nus1, Atp5mc3, Hp, Mrpl17, Phpt1, Psma5, Mgat2, Tars1, Atp5mc2, Selenof,
Ccdc86

Down-regulated or lower (299):
Aadat, Abat, Abcb11, Abcc2, Abhd14b, Abhd8, Abi1, Acaa1b, Acaa2, Acadm, Acat1, Acly, Acox1, Acox2, Acsl1, Acsl4, Acss2, Acy1, Adh1c, Adhfe1, Adi1, Adora3, Adtrp, Auh, Ahcy,
Ak3, Akr1c14, Akr1d1, Akr7a3, Alb, Aldh3a2, Aldh6a1, Ang, Aox1, Apoa2, Apoc1, Apoe, Arhgef19, As3mt, Asgr2, Asic3, Atp5f1a, Atp5f1c, Atp5f1d, Atp5mf, Atp5po, Avpr1a, Azgp1, Baat, Bckdhb,
Bkgd, Bri3, Btf3, C1qa, Ca3, Ca5a, Cavin3, Cbs, Ccs, Cdc42, Cdc50a, Cdh1, Cdip1, Cdo1, Cebpa, Cela1, Cept1, Ces1c, Cideb, Clpx, Cmbl, Comt, Cops9, Creg1, Crem,
Csad, Cth, Ctsc, Ctsf, Cxcl12, Cxxc5, Cyb5a, Cyp1a2, Cyp2a2, Cyp2c11, Cyp2c22, Cyp2c6, Cyp2e1, Cyp3a18, Cyp3a23-3a1, Cyp4f6, Dcxr, Ddc, Decr1, Dgat2, Dhtkd1, Diaph1, Dio1, Dmgdh, Dpp4,
Dpys, Echdc2, Ehhadh, Ei24, Enpep, Enpp2, Enpp3, Ephx1, Ephx2, Esd, Etfb, Ethe1, Fabp1, Fads1, Fads2, Fah, Fahd2a, Fam162a, Fasn, Fbp1, Fetub, Fmo1, Fmo3, Ftcd, G0s2,
G6pc1, Gamt, Gbe1, Gchfr, Gckr, Gclc, Gclm, Ghdc, Gjb1, Glod5, Gls2, Glul, Glyatl2, Gnmt, Grhpr, Gsta2, Gstm1, Gsta3, Gstt3, Haao, Hacl1, Hadh, Hao2, Hibadh, Hmgn1, Hoga1,
Hsd17b2, HSD3B, Hsd3b7, Insig2, Itih3, Kank1, Katnbl1, Kcna2, Khk, Kmo, Kynu, Lamp2, Lamtor2, Ldha, Lgals8, Lhpp, Lias, Lipc, LOC100125365, LOC120101643, LOC685548, Lypla1, Macrod1, Maob, Marchf6,
Mat1a, Mbl1, Mdh2, Me1, Mgat4b, Mgmt, Mgst1, Mif, Mpc1, Mpst, Mrps35, Mrps5, Mtarc1, Mtarc2, Ndfip1, Ndufs2, Ndufs7, Ndufv2, Nfe2l2, Nfib, Nipsnap1, Nipsnap3a, Nit1, Nit2, Nlgn2,
Nme3, Nr1h4, Nrep, Nt5e, Osbpl9, Otc, Pabir1, Pacc1, Pah, Park7, Pemt, Perp, Pfkfb1, Pgap6, Pgk1, Pgrmc1, Pigr, Plg, Pmvk, Pon1, Pon2, Popdc2, Prdx1, Proc, Prodh1,
Prodh2, Prph, Psma1, Psma4, Ptgr1, Pxmp2, Pyroxd2, Ran, Rarres2, Rcbtb2, Reep6, RGD1564906, Rida, Rnase4, Rnf128, Rnf130, Rpl10, Rps8, Rrp7a, Sccpdh, Sdhb, Selenbp1, Selenoi, Selenop, Serpina3c,
Serpini2, Slc10a1, Slc22a1, Slc25a30, Slc2a2, Slc37a4, Slc40a1, Slc66a2, Slco1a1, Sod1, Spp2, Srd5a1, Stac3, Stard10, Stmp1, Stradb, SULT1C1, Sult1e1, Sult2a1, Tln2, Tmbim6, Tmem150a, Tmem205, Tmem53, Tpt1,
Trap1, Tsc22d1, Tsku, Tst, Ttn, Tubb4b, Ubl3, Ugdh, Ugp2, UGT1A6, Ugt2b15, Upb1, Uqcrc2, Uqcrh, Vamp4, Vdac3, Vegfa, Vps51, Vtn, Wbp1l, Wbp2, Zfp36l1, Znrf1
